# Granulosa Cbfb Runx2 Double GSE140922 1

Organism: Mus musculus
Source: Enrichr library RNAseq Automatic GEO Signatures Mouse
Set type: genes differentially expressed between conditions of a GEO RNA-seq study

Up-regulated or higher (250):
Mageb16, Pla2g4b, Bpifb5, Henmt1, Agt, Ly6d, Acrbp, Naglu, Serpina5, Etnk2, Iqgap2, Cfap36, Aldh2, Nat8, Slfn14, Mgat4c, RP23-328F3.4, Tacr2, Aqp5, Rasd1, Qtman, Syne4, Dync1i1, Armcx2, Nppc,
Wnt2, Pkdcc, Meis2, Kitl, Hsd17b1, Hhip, Cyp4f15, Dlgap1, Tnfaip8l3, Ano3, Ass1, Lrch2, Plac1, Cracd, Rnf185, Rhox1, Gucy1b1, Ace2, Hsd3b6, Psmb9, Gabra1, Smpx, Dtx4, Pten, Sla,
Rasgef1c, Akr1b7, Rgma, Gata4, Dhrs1, Klhdc8a, Proc, Pcdh9, Slc22a5, Gdpd1, Ly6m, Gm7361, Zfp219, Fa2h, Gata6, Vcam1, Dusp14, Gnai1, Inhbb, Tmem255a, Gnat2, Gulp1, Nr2f2, Hoxc6, Armcx6,
Kcnh2, Rap1gap, Dynll2, Ociad2, Il11ra1, Fzd7, Adck5, Ccdc122, Acvr1, Hrct1, Tcf21, Slc26a7, Akap7, Phyh, Slc6a9, Fbxo45, Hspa12a, Adgrg7, Bin1, Brinp3, Arrdc4, Aldh1a7, Gcsh, Zfp763, Trpc4,
Serpinb9b, Gm14226, Slc38a5, Gldn, H2-Q6, Nr5a1, Ercc5, Osgin2, Enc1, G6pdx, Bambi, Ccng2, Slc25a14, Kcnab1, Npy1r, Plcl2, Snai2, Rasgrp4, Ndrg2, Slc26a11, Stat5a, Slc7a5, Inha, Gml2, Nfib,
Eda2r, Hoxd4, Cd55, C3ar1, Gria3, Rasgrf2, Tmem18, Cyp21a1, Kif5c, Lynx1, Gm13857, Haus7, Adh1, Pik3cg, Srpx2, Nap1l5, H2-Q4, Sesn2, Lrrc30, Mageb10-ps, Shld1, Ddc, Rho, Grk3, Cacnb2,
Slain1, Pgbd5, Penk, Ccdc8, Arx, Grep1, Vnn3, Coasy, Tmem35a, Tmem164, Plxnc1, Fndc5, Lgi4, Phf13, Meltf, Slc6a13, Insyn2a, Parp11, Drd4, Akr1b10, Peg10, Rasgef1b, Pex5l, Prkar2b, Pygm,
Clip4, Ctsh, Pnma8a, Cyp19a1, Serpina3c, Cbx6, Egln3, Pnma8b, Rtl3, Pmaip1, Fam161a, Galnt15, 1700066M21Rik, Gcnt4, Nfia, Inka2, Bcan, Doc2b, Cacna1a, Slc13a3, Neil2, Phactr1, Aqp2, Grem1, Ephx1,
Tafa4, Oca2, Ak1, Tbpl2, Trank1, Adgrg1, Paqr9, Pacc1, Tmem198, Cyp17a1, Elovl2, St3gal5, Plin1, Lpar1, Rab38, Srd5a1, 1700025G04Rik, Pabir2, Rara, Afap1l2, Defb42, Rxfp3, Phyhip, Klhl14, Kcne2,
Dpysl2, Scara3, Upp2, Tmem45a, Paqr8, Mppe1, Gla, Nlgn3, Slc45a3, Rtn4rl1, Gpr83, Sptb, Trib2, Dnmt3l, Tulp3, G6pc1, Abcg4, Sgsh, Hmgn3, Clvs2, Slamf8, Psrc1, C6, Bpifb4, Arg1

Down-regulated or lower (250):
3425401B19Rik, 4932415D10RIK, A930033H14Rik, Acot4, Acsl1, Adamts5, Adamts1, Adcy3, Add2, AI467606, Aif1l, Akirin1, Amigo1, Ankrd1, Anxa1, Aopep, Ap4b1, Apln, Apoh, Apol6, Apol7e, Arhgdib, Arid5a, Arnt2, Atg10, Azin1,
Bambi-ps1, Basp1, Bcar1, Bcat1, Btg2, Btg3, Capn6, Card19, Cav1, Cav2, Ccrl2, Ceacam10, Cited4, Clcf1, Cmip, Cnga1, Cnn2, Coch, Col10a1, Col8a1, Coro1c, Creg2, Csrnp1, Ctnna2, Ctsl,
Cx3cl1, Cxadr, D16Ertd472e, Dcaf4, Dgat1, Dok7, Dtna, Dusp2, Dusp4, Echdc2, Edn2, Efnb2, Ehbp1l1, Eif4a-ps4, Elovl7, Endod1, Entpd1, Epdr1, Errfi1, Esrp2, F3, Fabp4, Fads6, Fam13b, Fgd3,
Fkbp5, Fosl1, Frat1, Frat2, Gal3st2c, Gcnt2, Gimap5, Gm12490, Gm2448, Gm42674, Gnao1, Gpx3, Gxylt2, H2-Q10, Hal, Hbegf, Hcar2, Hcn4, Heg1, Hgfac, Hira, Hk2, Hnf4a, Id2, Igsf3,
Il25, Il6, Irs2, Itga8, Itgb3, Jakmip3, Jcad, Jph1, Kcnc2, Kcne4, Kl, Klf6, Klrb1f, Ktn1, Lamc2, Ldhd, Lgalsl, Lgr4, Lin7b, Loxl3, Lrp2, Lrp8, Ltf, Maml3, Map3k14,
Metrnl, Mgst2, Mindy1, Mis18a, Mrfap1, Mrpl23-ps1, Psap, Mturn, Ndrg1, Net1, Ngf, Niban2, Nipal1, Nipal3, Nmrk1, Myc, Npy4r, Nr1h4, Nrcam, Nrn1, Nudt9, Ostf1, Pcf11, Pcyt1a, Pdcd1,
Pdia4, Pdlim5, Pfkfb3, Pfkfb4, Phf20l1, Pim1, Pip4k2a, Pip5k1a, Pitpnc1, Plekhf1, Ppfia3, Mbp, Prss23, Ptgfrn, Ptgs1, Ptk2b, Ptpn22, Rab33a, Rbm47, Rgcc, Rgs12, Rhou, Rnaseh2a, Rnf125, Rnf152,
Rnf180, Rnf19a, Rora, Rrm2, Rsbn1, Rtbdn, Rtl1, Rufy4, Runx2, Rusc1, Ryr2, S100a3, S100a6, Saraf, Sav1, Sdc1, Sdc4, Sema4f, Sfrp4, Sgk1, Sgms2, Spp1, Sh2b2, Shisa5, Sik3,
Slc16a11, Slc28a2, Slc36a3, Slc38a3, Slc39a14, Slc66a2, Slc6a6, Slc8b1, Smim3, Soat1, Socs3, Sorbs2, Sphk1, Spn, Spsb4, Srf, Stx11, Susd3, Tafa2, Tbc1d8, Tes, Tgfb1i1, Thbs1, Tle3, Tmem63a,
Tmem71, Tnfaip3, Tnip1, Trib1, Trpm4, Tspan5, Tuba1c, Tusc1, Ubald1, Uck2, Usp43, Usp51, Vps26a, Wdr1, Wdr95, Xpnpep2, Zc3h12a, Zdhhc9, Zfp398, Zfp786, Zfp862-ps, Zfp983, Zpr1, Zyx

Study: GSE140922
